Organism: Homo sapiens
Source: Enrichr library LINCS L1000 Chem Pert
Set type: genes differentially expressed after treatment with a drug or compound
Resource: https://clue.io/

Up-regulated or higher (52):
ALOX5AP, AAK1, NUDT7, SOS2, NRXN2, IFT122, PLEKHH3, EIF4B, LARP1, CRBN, ACO2, ALDH9A1, G6PC2, NPAS1, ALDOA, ZNHIT3, CEP76, OPRM1, DNTTIP2, ATP6V0E1, LOXL1, GPRASP3, GPER1, ELAVL4, ZNHIT2,
DHRS9, TMT1A, ATP6V0C, MVP, IFNAR1, ZNHIT6, CLEC1B, FERMT2, PLSCR4, QKI, PTN, ZNF787, CDC42EP1, ZNF783, RREB1, ELOC, ZNF79, HNF4A, CCL18, SNAPC3, CCKBR, ITGBL1, ATRX, TAFAZZIN, C14orf93,
LAMB4, ARHGAP35

Down-regulated or lower (49):
ACSBG1, ACTL7A, ADAM18, ADAMTS7, ADSL, ANXA11, ARFIP1, ARHGAP25, ARHGEF18, ARHGEF2, ASIC2, ATP5PO, ATXN10, ATXN2L, BBS4, BCR, BGN, BMP15, BSPRY, BTBD3, BTF3P11, CCDC81, CDK5RAP3, CEP135, CLDN7,
COPS7B, COPS8, CPS1-IT1, CSNK2A1, CTRB2, DKFZP434A062, DR1, EEF1G, GRK6, HEY1, HFE, IGFBP2, LAMB4, LDAH, LINC00588, LONP2, NREP, PDIA6, POU5F1P4, PPAT, PTPRC, SMAD3, TATDN2, ZNF83

Set: CPC009 HA1E 6H-BRD-K88832793-10.0
